# Cell-essential genes from a targeted transcription factor screen in U-937

Organism: Homo sapiens
Source: BioGRID ORCS
Library: CRISPRn Targeted Transcription Factor Domain Library (Vakoc, 2018) (CRISPRn, knockout, Cas9)
Format: Pool, negative selection
Genes scored: 1427
Analysis: Log2 Fold Change (L2FC)
Hit criterion: Score.1 (CRISPR Score (CS)) < -1.5
Study: Tarumoto Y (2018), PMID 29526696

this is not a genome-wide screen; the authors screened a targeted transcription factor domain library in AML versus non-AML cells

Hits (48):
- MYC (MYC proto-oncogene, bHLH transcription factor): CRISPR Score (CS) -6.29
- TTF1 (transcription termination factor 1): CRISPR Score (CS) -5.78
- CEBPZ (CCAAT enhancer binding protein zeta): CRISPR Score (CS) -5.39
- TERF2 (telomeric repeat binding factor 2): CRISPR Score (CS) -5.27
- NRF1 (nuclear respiratory factor 1): CRISPR Score (CS) -5.26
- CDC5L (cell division cycle 5 like): CRISPR Score (CS) -5.11
- MAX (MYC associated transcriptional regulator X): CRISPR Score (CS) -4.99
- CEBPA (CCAAT enhancer binding protein alpha): CRISPR Score (CS) -4.53
- MYB (MYB proto-oncogene, transcription factor): CRISPR Score (CS) -4.45
- HINFP (histone H4 transcription factor): CRISPR Score (CS) -4.45
- ATF4 (activating transcription factor 4): CRISPR Score (CS) -4.39
- CTCF (CCCTC-binding factor): CRISPR Score (CS) -4.37
- NFYA (nuclear transcription factor Y subunit alpha): CRISPR Score (CS) -4.22
- ZPR1 (ZPR1 zinc finger): CRISPR Score (CS) -4.18
- YY1 (YY1 transcription factor): CRISPR Score (CS) -4.12
- ZBTB17 (zinc finger and BTB domain containing 17): CRISPR Score (CS) -3.93
- YBX1 (Y-box binding protein 1): CRISPR Score (CS) -3.9
- SNAPC4 (small nuclear RNA activating complex polypeptide 4): CRISPR Score (CS) -3.86
- NFYC (nuclear transcription factor Y subunit gamma): CRISPR Score (CS) -3.84
- FLI1 (Fli-1 proto-oncogene, ETS transcription factor): CRISPR Score (CS) -3.82
- ZNF207 (zinc finger protein 207): CRISPR Score (CS) -3.55
- ZBTB11 (zinc finger and BTB domain containing 11): CRISPR Score (CS) -3.44
- ZNF143 (zinc finger protein 143): CRISPR Score (CS) -3.37
- GTF3A (general transcription factor IIIA): CRISPR Score (CS) -3.36
- FOXD4L1 (forkhead box D4 like 1): CRISPR Score (CS) -3.27
- UBTF (upstream binding transcription factor): CRISPR Score (CS) -2.99
- ZNF407 (zinc finger protein 407): CRISPR Score (CS) -2.95
- SRF (serum response factor): CRISPR Score (CS) -2.84
- FOXD4L6 (forkhead box D4 like 6): CRISPR Score (CS) -2.8
- GABPA (GA binding protein transcription factor subunit alpha): CRISPR Score (CS) -2.8
- THAP12 (THAP domain containing 12): CRISPR Score (CS) -2.7
- GMEB1 (glucocorticoid modulatory element binding protein 1): CRISPR Score (CS) -2.64
- FOXD4L5 (forkhead box D4 like 5): CRISPR Score (CS) -2.64
- ZNF335 (zinc finger protein 335): CRISPR Score (CS) -2.55
- TFDP1 (transcription factor Dp-1): CRISPR Score (CS) -2.39
- NFYB (nuclear transcription factor Y subunit beta): CRISPR Score (CS) -2.15
- SUB1 (SUB1 regulator of transcription): CRISPR Score (CS) -2.08
- SMARCE1 (SWI/SNF related BAF chromatin remodeling complex subunit E1): CRISPR Score (CS) -2.06
- ZZZ3 (zinc finger ZZ-type containing 3): CRISPR Score (CS) -2.05
- TFAM (transcription factor A, mitochondrial): CRISPR Score (CS) -2.04
- PLAGL2 (PLAG1 like zinc finger 2): CRISPR Score (CS) -1.98
- ZEB2 (zinc finger E-box binding homeobox 2): CRISPR Score (CS) -1.92
- SPI1 (Spi-1 proto-oncogene): CRISPR Score (CS) -1.88
- HMGB1 (high mobility group box 1): CRISPR Score (CS) -1.76
- SSRP1 (structure specific recognition protein 1): CRISPR Score (CS) -1.76
- HOXA13 (homeobox A13): CRISPR Score (CS) -1.7
- CBFB (core-binding factor subunit beta): CRISPR Score (CS) -1.59
- MYBL2 (MYB proto-oncogene like 2): CRISPR Score (CS) -1.52

Cells: U-937 (Lymphoma Cell Line)
Setup: Timecourse, 12 Doublings
Phenotype: cell proliferation
